Gene list: CPC017 A549 24H-niguldipine-10.0
Species: Homo sapiens
Database: Enrichr library LINCS L1000 Chem Pert
Set type: genes differentially expressed after treatment with a drug or compound
Resource: https://clue.io/

Up-regulated or higher (129):
DLEC1, MAIP1, NR2F6, BCL7B, CLPX, DLGAP4, GUCY1B1, ZWINT, GHR, AKAP13, HMGXB4, HSD17B11, EPOR, PROS1, CFAP45, GNB5, ADH5, CCDC91, CHCHD7, ZXDB, CACNA1D, ST3GAL6, L1CAM, CDC20, CD80,
L1TD1, COL8A2, XPNPEP3, EMC8, CGREF1, TRIM2, API5, ARL6IP4, CALM1, PMAIP1, ITGBL1, C2CD5, TRIM13, FBXO11, EPS8, CDK4, CD6, SNCA, EPRS1, ITGA6, CNOT8, ZXDC, GMNN, CIAPIN1, CLN5,
CLEC2B, PNLIPRP2, AMZ2, ATP6V1F, CHRDL1, CLTA, DIPK2B, NOTCH1, GUCY1B2, CA12, STK10, PTGER4, BTF3P11, NPM1, COX5A, DLGAP1, FZD9, NAXD, CRBN, DCTD, KLF3-AS1, RARB, CDHR1, CIZ1, CDK1,
AFM, AKR1C1, CDH2, CRISP1, ARHGAP28, CYP2E1, ADAM20, ATF5, FCAR, BATF, CBLL1, ALDOA, CCR9, BTF3, ALDH9A1, ITGB3, PIN1P1, CASP6, AP3B1, NPM3, WIPI1, ABR, GNAI3, HTR3A, ZWILCH,
COL1A2, AK2, CACYBP, DYNC2LI1, H1-10, CHMP2B, CBFA2T2, NPBWR2, MSH6, PMPCA, CCL8, CDK2, CENPM, BHLHE40, CNOT3, DNAJC9, F10, ABL1, ASRGL1, DSG2, COL1A1, ABI2, PMP22, APEH, TRAP1,
AP1S1, CLEC1B, DNMT3L, EP400

Down-regulated or lower (35):
- CDK10 (cyclin dependent kinase 10)
- GYG2 (glycogenin 2)
- CADM4 (cell adhesion molecule 4)
- ADAM3A (ADAM metallopeptidase domain 3A (pseudogene))
- ATP5MJ (ATP synthase membrane subunit j)
- ANO2 (anoctamin 2)
- FLJ42627 (uncharacterized LOC645644)
- SLC2A6 (solute carrier family 2 member 6)
- ADAMTS7 (ADAM metallopeptidase with thrombospondin type 1 motif 7)
- GNPDA1 (glucosamine-6-phosphate deaminase 1)
- ECEL1 (endothelin converting enzyme like 1)
- ITCH (itchy E3 ubiquitin protein ligase)
- CDK7 (cyclin dependent kinase 7)
- CACNA1I (calcium voltage-gated channel subunit alpha1 I)
- CREB3L1 (cAMP responsive element binding protein 3 like 1)
- ANGPT2 (angiopoietin 2)
- PTPN21 (protein tyrosine phosphatase non-receptor type 21)
- CLSTN1 (calsyntenin 1)
- SESN1 (sestrin 1)
- PPID (peptidylprolyl isomerase D)
- KCND3 (potassium voltage-gated channel subfamily D member 3)
- KRT19P2 (keratin 19 pseudogene 2)
- PPP1R13L (protein phosphatase 1 regulatory subunit 13 like)
- CASK (calcium/calmodulin dependent serine protein kinase)
- SLC35F2 (solute carrier family 35 member F2)
- OXCT1 (3-oxoacid CoA-transferase 1)
- DAXX (death domain associated protein)
- ATG9A (autophagy related 9A)
- FBXO5 (F-box protein 5)
- EXOG (exo/endonuclease G)
- GFI1B (growth factor independent 1B transcriptional repressor)
- LHCGR (luteinizing hormone/choriogonadotropin receptor)
- LRP10 (LDL receptor related protein 10)
- REEP4 (receptor accessory protein 4)
- CALU (calumenin)
